Organism: Mus musculus
Source: Enrichr library RNAseq Automatic GEO Signatures Mouse
Set type: genes differentially expressed between conditions of a GEO RNA-seq study

Up-regulated or higher (250):
4921509C19Rik, 4930432E11Rik, 4930444P10Rik, 4930512M02Rik, 9930111J21Rik1, A630001G21Rik, Aatk, Abcc3, Ablim3, AC182748.3, Acsl4, Acsm2, Acss3, Adgrb3, Adgrf5, Adgrl3, Afap1l1, Akap12, Aldoc, Amer1, Ap2m1-ps, Hap1, Apold1, Aqp1, Arhgap26,
Arhgap45, Arhgef6, Aspa, Atp1a2, Atp2a3, Atp8a1, Bex1, Bex4, Bhlhe41, Bin2, Bmal2, Bmp4, Btnl9, C130074G19Rik, C1qtnf12, C920009B18Rik, Cacng4, Caps2, Card11, Casp4, Ccdc149, Ccdc91, Cd22, Cd28, Cd38,
Cd3d, Cd3e, Cd3g, Cd6, Cd8a, Cd8b1, Cerkl, Ces5a, Cfap20dc, Chic1, Ciita, Clca3a2, Cnga1, Col4a6, Crebl2, Csn3, Cyyr1, Ddx60, Dennd1b, Depp1, Dexi, Dhtkd1, Dhx58, Dnah7b, Dock2,
Dusp5, Ehd3, Epsti1, Erdr1x, Ergic2, Ero1b, Esam, F3, F830016B08Rik, Fabp4, Fam163a, Fam174b, Fgfr1op2, Flt4, Foxa1, Foxp3, Frem3, Gabre, Galnt12, Galnt15, Galnt7, Gbp4, Gbp9, Gdpd3, Gfod2,
Gimap3, Gimap4, Gimap6, GM10718, Gm11914, Gm14288, Gm14421, Gm15427, Gm16223, Gm16588, Gm17051, GM17555, GM17615, Gm21036, GM21897, GM21962, Gm42857, Gm43498, Gm5472, Gm5605, Gm9531, Gm9791, Gm9923, Gprasp2, Gramd1b,
Grm7, Gucy1a2, Gvin-ps4, Gvin-ps6, Gvin1, Gvin3, Gvin4, H2-Q10, H2-Q6, H2-Q7, H2ac10, H2ac12, H2ac13, H2ac18, Heph, Hmgn5, Hs3st3b1, Icos, Ifi27l2a, Ifi35, Ifi44, Ighg1, Igkc, Igsf11, Iigp1,
Ikzf1, Ikzf3, Il16, Ints13, Ints6l, Ipcef1, Itk, Itpr2, Kcnd2, Kcnk1, Kdr, Lax1, Lgals9, Lysmd2, Mat1a, Med21, Meiob, Mid1, Mmrn2, Muc16, Myzap, Neil3, Nkx2-1, Nos3, Npr1,
Nrg2, Oas1a, Oas1g, Oas2, Oas3, Oasl2, Ogt, Or12j5, Or2y7, Or5d40, Parp14, Pax5, Pcdh9, Phf11d, Plcb4, Pls1, Plvap, Pnma3, Potefam3a, Prex1, Prkcb, Prrg3, Ptprb, Ptprg, Rab37,
Rab4a, Ramp1, Ramp2, Rasd1, Rasip1, Rassf8, Rbl2, Rnf43, Robo4, Rpl19-ps1, Rpl19-ps11, Rtl8c, Rtp4, Satb1, Scml4, Scnn1a, Sec14l4, Selp, Serinc3, Sh2d2a, Sh3bp5, Shank3, Skint8, Slamf6, Slc25a20,
Slc45a3, Slfn3, Snhg11, Sp100, Sp110, Sp140, Sparcl1, Sspn, St8sia4, Stap1, Stk38l, Synpo2, Tek, Tgtp1, Tmem252, Tmsb15b1, Tmtc1, Tnfrsf21, Tox2, Trf, Usp18, Usp29, Xaf1, Zc3h12c, Zfp831

Down-regulated or lower (250):
Sox11, Krt79, Slc22a23, Papola, Gm10557, H2ac7, Vim, Lgi2, Lgals7, Espn, Loxl2, Serf1, C1qtnf1, Fbn1, Scube3, Fkbp9, Krt8-ps, P4ha1, Tubb2b, Slc12a4, Arsi, GM42742, Csde1, H2bc7, Csrp2,
Nutf2, Bmp1, Rbm8a, Gm17383, Ftl1-ps1, Tuba1a, Susd6, Dse, Rcn3, Clec3b, Hk2, Ak6, Erh, Timp1, Scx, Loxl3, Sulf2, Stub1, Ppm1l, Tgfb2, Foxred2, Sipa1l1, Tes, Rai14, Ext1,
Cdk6, Rnps1-ps, Cpne1, Irf6, Frmd6, Cks2, Eno1b, Atp6v0a4, Igf2r, Eif5, Gm7332, Pole2, Serpinh1, Srpx2, Ube2n, Msrb3, Ccnb1, Fabp5, S100a14, Pgam1, Jmy, Gm13597, Nrp2, H2bc13, Acta2,
Itgb4, Cd24a, Gm10273, Mdga1, Uhrf1, Tnc, Zfp51, Krt16, Bnip3, Bax, Fam177a, Golt1b, Spats2l, Pet117, Cxcl5, Bnc1, Col2a1, Rpl37rt, Slco1a5, Vps26a, Col3a1, Tmem38b, Dram1, Rala, Bak1,
Rhobtb3, Aldh18a1, Acan, Gm28437, Saa3, Slit2, Mex3a, Pcdh18, Ror2, Cbx5, Col6a3, Rpl10a-ps1, Taf2, Lrrc17, Tiam2, Enpp1, Taf8, Tmem181a, Slc39a14, Ywhaq-ps3, Dpp9, Atf4, Col27a1, Aoc3, Rpl39l,
Sema3b, Col24a1, Msh2, Ciart, Med23, Slc39a7, Bcl9, Cd63, Rpl29, Clip4, Zfp503, Fbxo32, Rpl34, Gm9755, Snrpc, Hebp2, Kdelr3, Dynlrb1, Krt15, Higd1a, 4833439L19Rik, Cdc42ep3, Lrrc15, Fcf1, Col5a3,
Sars1, Gm4735, Kcnf1, H3c2, Chl1, H4c1, Mex3d, Gpr39, Creb3l1, Ak1, Gm28661, BC003965, Itga5, Emb, Cyp26b1, Gm12346, Hyal1, Btbd9, Tars1, Sumo2, S100a10, Spart, Txndc5, Tnfsf11, Arhgap28,
Lgals1, Arhgap5, H2ac23, Gm7367, Castor2, Angptl2, Col5a1, Slc1a3, Gm5855, Slc25a24, Heatr5a, Cinp, H2bc14, Net1, Gm21596, Cdca4, Dcaf4, Arhgef28, Gm9830, Cd200, Mthfd1l, Ptch1, Hmgcs1, Pgk1, Csf1,
Gm6863, Clock, Lgr4, Scfd1, Inhba, Sparc, Has2, Gprc5b, Aldh1l2, Moxd1, Gm7293, Shmt2, Pdlim5, Olfml2b, Actg2, Ppihl, Shox2, Ctsk, Eif2s1, Jag2, Gm9800, Vcan, Pbx2, Gm5526, Jag1,
Tsku, Stbd1, GM20388, Lamb1, Ccn4, Cadm4, Gm15583, Myl12b, S100a4, Asns, Actl6a, Ncapg2, Ptgfrn, Postn, Podnl1, Ckap4, Hmga1, Col1a1, Dclk1, Gm13135, Rasal1, Gm9625, Zhx2, Gtse1, Perp

Gene list: Sequence Compare Elf5 C3-T GSE122090 1
Study: GSE122090
